Organism: Homo sapiens
Source: Harmonizome dataset LINCS L1000 CMAP CRISPR Knockout Consensus Signatures
Set type: gene perturbation
Association: gene-gene associations by differential expression of gene A following perturbation of gene B
Measurement: gene expression by L1000 assay

Increased expression (250):
CD40, ZDHHC6, PRDX2, CXCL9, TM9SF3, FOXF1, ZBTB18, CSRP3, KIF20A, RAD23B, PDIA3, NTS, PBX1, ID1, MS4A3, NUCKS1, NUSAP1, CA2, CCNA2, C7, CHI3L1, CLC, DNAJA3, H1-0, SRSF1,
DEPDC1, OIP5, GATM, MMP12, GTSE1, HELLS, GARS1, CPVL, EIF4G1, DPYD, DLGAP5, GPM6A, SLC37A4, ARNT2, SORD, PBK, MAP3K5, DUT, TMSB15A, CEP55, NEMP1, PAK1, CDC20, SDC2, CPE,
UBE2S, HHEX, TBL1X, IGFBP2, SLC25A37, HMGN5, KIF11, IARS2, NDNF, NEK2, ENPP2, LMNB1, AGPAT5, NAT1, HMGB1, CA9, HSD11B1, TMT1A, GOLM1, ANXA3, GALNT7, RHOBTB3, IL7R, DCXR, KIF14,
BIRC5, DCK, FCER1A, MNDA, H2AX, TMEM106B, TRMT5, SRP9, FBXO21, GANAB, PRKACB, TMEM158, TMEM106C, PSRC1, CCDC47, FOXM1, TK1, PRC1, SLC7A7, NES, HDHD5, SUCLG2, GLIPR1, HAPLN1, DIXDC1,
HOXC6, HACD3, INSIG1, NELL2, PPA2, TSPAN5, CDC7, CLU, SCARB2, RCN2, TAL1, ANXA10, NPL, FKBP5, ASPM, DSE, MYBL1, BANK1, TUBGCP4, P4HB, SLAMF8, GPR37, OLFM4, ASF1B, WNT5A,
SMC2, PALLD, CD2, SET, TENT4A, HYOU1, NCAPD2, PAFAH1B1, CENPF, SUZ12, F13A1, MAT2B, CNR1, CXCL10, SLC38A1, POLE2, TMEM100, SPRY2, HSPA5, RAB13, RAD23A, TMX1, NDUFAF1, ADAMDEC1, CNOT7,
TAF15, NRGN, RNASE2, ABHD10, HNMT, TOB1, MTARC2, HMGB2, SPC25, TXNIP, CLEC10A, CSF2RB, ADIRF, FEN1, GOLGA8A, SORL1, JADE1, CPB1, PTK2, ALCAM, SRSF6, IGSF6, GSTA1, SUB1, STON1,
LYZ, CBR4, GET1, HOXB6, NUP37, MS4A4A, GALNT12, COL4A3, MKI67, NMU, KLF9, ACSL5, COQ2, AXL, HMMR, SFRP1, ITPR1, CANX, FANCI, SLC6A8, PRIM1, ECHDC2, CDC42, FLT1, KIF15,
CHPT1, FHL1, ELANE, SAP30, ANKS1B, HADHA, NCAPH, CHST2, PSD3, DLG1, SLC2A5, CYP2B6, KIF18B, PCSK1, NELL1, FBXO5, MAN1A2, SAMSN1, BTN3A2, ELP1, NDC80, INSR, CDCA3, CCNB1, CXCL11,
MXI1, REG3A, B3GNT1, CBX7, COPS7A, PTTG1, FADD, ADD3, HMBS, BLNK, SRRM2, FBN1, CARMIL1, ADAM19, IKZF1, MYO5C, DCAF10, ZHX2, MTHFD1, RLIG1, PDE4B, DNAJC24, VEZF1, FRY, CXCL13

Decreased expression (250):
GAPDH HSPA1A S100A7 S100A9 TM4SF1 KRT14 SERPINB2 SYNGR3 AQP3 AKR1C2 CTSD ACTA2 DNMT3A HTRA1 APOD KRT6A TUBB2A AKR1C1 DLK1 THBS2 GADD45A IFI27 DSP ATF3 TPPP3
S100A8 PEG10 IER5 LCN2 ISG15 RPS4Y1 IFI6 HSPA6 KRT23 CLTB FGB PERP KRT16 KRT5 AHNAK2 EMP1 ASS1 KRT15 CXCL14 SRPX SLPI SPRR1B CCL20 LGALS3BP FN1
IPO13 S100A10 MX1 KRT6B COL15A1 KRT17 KLK5 MX2 ECM1 ZIC1 PHLDA2 C3 AKR1B10 TRIM29 SERPINF1 RALB PRAME CST6 FABP5 MVP GPRC5A KLK11 NEU1 POSTN TUFT1
THBS1 EGFL6 COL6A3 UCHL1 SCGB2A1 SYNE3 OXTR CDKN1A ASPN LBH SPAG1 MYO1B CLEC3B OAS1 INHBB PI3 QPRT TUBB2B DNAJB1 OLFML2A MARCKSL1 SPRR1A FTH1 IL1RN UBE2L6
EYA2 F2RL1 AHR EFNA1 CYB5R1 FABP4 FGG DNAJB2 CTSV EPS8L2 SCGB2A2 HSPA2 ANXA4 SPRR2B COCH MEIS1 CXCL8 PPL CRYAB CMAHP JUP SCPEP1 HOPX S100A14 GPX2
FBLN2 MDK AKR1C3 IL6R ATP6V0D1 COL16A1 IFITM1 ELF3 LGALS9 TMEM45A NSG1 RAMP1 SLC2A6 NT5E HSPH1 INAVA RELB CYP1B1 YBX1 ALDH3B1 TIPARP TRAPPC6A SAT1 MISP NRIP3
PELI1 SFN IFITM2 CYP1A1 SERPINH1 IFIT1 IRF7 NPEPL1 BAMBI GCNT3 FOSL2 HSPB8 HDAC9 PDGFRL LORICRIN CDH1 ZNF217 RELN FGFR1 MFAP5 PPP1R15A PYCARD ARL4C CPSF4 LMNA
H2BC12 VSNL1 AACS TBCB STAP2 HMOX1 CRCT1 NOTCH1 MICAL1 TSPAN7 SUGCT COL5A1 HSPB1 BEX4 C14orf132 RHCG NID2 AMDHD2 SULT1A2 CLDN3 PIEZO2 MGLL NAMPT ISG20 TGFA
MMP11 RGS16 IFRD1 BCL3 CX3CR1 PLK2 SCEL MYO6 SPINK5 NEDD9 KLK10 H2AC6 ZNF706 LYPD3 GRN KLK6 DEFB1 SNHG32 SP100 LAD1 H1-2 AFP LAMB3 A2M DDX21
TSPAN15 INPP4B CALML3 CAPG MUC5B RRAD PLEKHB1 KRT1 ITM2C TICAM1 CSTA PKP1 MT1X PARD3 MLF1 COL3A1 TNFSF10 PRSS23 CALML5 STYXL1 SLC67A1 AREG HDLBP JAG2 DIPK1A

Set: SPRY1
sprouty homolog 1, antagonist of FGF signaling (Drosophila).  (NCBI Entrez Gene Database, 10252)
Link: https://ncbi.nlm.nih.gov/gene/10252
